Bromobenzene-439 mg/kg in CMC-Rat-Kidney-1d
Rattus norvegicus, Enrichr library DrugMatrix

Set type: genes differentially expressed in rat or human cells and tissues after a compound
Resource: https://ntp.niehs.nih.gov/drugmatrix/

Up-regulated or higher (305):
Aadat Abcb6 Abi1 Acaa1b Acadm Acadvl Acbd3 Acsl4 Adi1 Agpat1 Agrn Ahcy Aifm1 Akr7a3 Amfr Ankrd13c Anp32a Anpep Anxa5 Apcs Arf4 Arl6 Atp1b1 Atp5mc2 Atp5mf
Atp5pb Atp5po Atp6v1a Banf1 Bcap31 Bckdhb Bkgd Bmal1 Bpnt1 Bzw1 C17h6orf62-ps1 C1qbp Calb1 Calm2 Calm3 Canx Cbs Ccdc47 Ccdc80 Ccl6 Cdc42 Cdkn2c Cfl1 Chpt1 Ciapin1
Cisd1 Cisd3 Cltc Cltrn Cnn3 Coa5 Col4a1 Col6a3 Coprs Copz1 Coq7 Cp Cpt1a Cr1l Cryz Ctsh Ctss Cwc27 Cx3cl1 Cxcl12 Cyb5a Cyb5b Cyp26b1 Cyp4a8 Cyp51
Dao Dapk1 Dcn Ddc Dlat Dstn Dusp7 Dynll1 Egf Eif5 Eln Enpep Esd Etnk1 Fahd1 Fat1 Fbln5 Fcgrt Fhl1 Fmo3 Fth1 Furin G6pc1 Gadd45a Galnt11
Galnt2 Gatm Gclm Gfm1 Ghdc Gldc Glod5 Gnai3 Gnb1 Gpm6a Gss Gsta2 Gstm1 Gstp1 Gstt3 Gucy1b2 Hibadh Hk1 Hmga2 Hmgb2 Hmgn3 Hnmt Hnrnpa1 Hnrnpm Hrg
Hsbp1 Hspb6 Hspe1 Hypk Id2 Igsf11 Immt Inhbe Itpa Ivns1abp Kcna2 Kdelr2 Khk Pnp Kmt2b Lamp1 Lamtor1 Ldhb Lgals3bp Lmbrd1 LOC103690178 LOC120101643 LOC685548 Lrp2 Lrpap1
Luc7l2 Lypla2 Maf Manba Mapt Mdh1 Me1 Mesd Mgat3 Mgp Micos10 Minpp1 Mmp2 Mrpl52 Msl2 Mtarc2 Ndel1 Ndrg1 Ndufb5 Ndufb7 Ndufv2 Nedd8 Nherf1 Niban2 Nid2
Nlgn2 Nme1 Npc2 Npm1 Nptn Nsa2 Osbpl9 Oxr1 Pcca Pccb Pck1 Pcolce Pecr Pfdn1 Pgam1 Pgk1 Plcb1 Pld2 Plpp3 Pnrc1 Polr2g Popdc2 Ppp1cb Ppp1cc Ppp2ca
Ppp2r1b Prdx1 Prdx2 Prps1 Psma2 Psmc1 Pts Puf60 Rab11a Rab5a Rack1 Rb1 Rbbp7 RGD1561181 RGD1565157 Rheb Rhoa Rnf19a Rnf5 Rpl10 Rpl21 Rpl29 Rpl32 Rpl39 Rps17
Rps3a Rps6 Rps8 Rpsa Rraga RT1-Da Sat2 Sc5d Scn4a Sdcbp Sdhd Sec11a Selenof Selenop Serp1 Serpini2 Sgta Slc16a1 Slc17a5 Slc22a2 Slc25a3 Slc25a30 Slc25a4 Slc38a2 Slc4a4
Slco1a8 Slco2b1 Snrpel1 Snx3 Sparc Spns1 Spp1 Spp2 Sptbn1 Srsf5 St3gal6 Stard7 Stmn1 Stradb Stt3b Stx7 Sub1 Tacr1 Taf13 Tceal9 Tcp1 Tff3 Tfrc Tgm2 Thada
Thnsl2 Timm23 Tmed10 Tmed9 Tmem134 Tmem256 Tmlhe Tnc Tpm4 Tpt1 Trak1 Tsc22d1 Tspan8 Tubb5 Txnip Ube2b Ube2j2 Ubqln1 Ugdh UGT1A6 Umod Upb1 Uqcrh Usp5 Vdac2
Vdac3 Vps25 Vps26a Ybx1 Ywhah

Down-regulated or lower (295):
Acadl, Acads, Acat1, Acsm2, Acss2, Acta2, Acy1, Adss2, Akr1a1, Akr1b1, Aldh6a1, Anapc4, Apoe, Apoo, Arid2, Arl6ip5, Arpin, Aspa, Atp5f1c, Atp5f1d, Atp5mc1, Atp5mc3, Atp6v0b, Atrnl1, Babam2,
Bdh2, Bnip3l, Bsg, Btbd1, Btf3, C13h1orf115, C18h18orf32, C7h8orf82, Ca2, Calml4, Camk2n1, Ccn2, Ccni, Ccz1, Cd74, Cdh1, Cdipt, Cdo1, Cela1, Chst10, Churc1, Cib1, Clcnka, Cmbl, Cmtr1,
Cndp1, Comt, Cope, Cops4, Cops6, Cotl1, Cox14, Cox7b, Creg1, Cryab, Crym, Cstb, Ctsf, Ctsl, Cul3, Cxxc5, Cycs, Cyp2e1, Dcxr, Ddx54, Defb1, Depp1, Dio1, Dis3l, Dnaja2,
Dnpep, Dpp7, Dusp3, Eci3, Eef1b2, Eef2, Ehd1, Eif3g, Ephx2, Erlin1, Ethe1, Exosc5, Ezr, Fam120a, Fam20c, Fam76a, Fbp1, Fbxo9, Fbxw5, Fn3k, Folr1, G0s2, G3bp2, Gal, Gamt,
Gc, Gclc, Gdi2, Ggh, Glb1, Glul, Glyatl2, Gpha2, Gpx3, Grhpr, Gspt1, Guk1, H1f0, Hao2, Hdac6, Herpud1, Hexa, Higd2a, Hmgn1, Hspa5, Hspa8, Ibsp, Igfbp5, Inmt, Itm2c,
Jade1, Kat2b, Klk1b3, Krt7, Kti12, Lamtor2, Ldhd, LOC302085, LOC690109, Lsm14a, Lyplal1, Lyz2, Macrod1, Maf1, Map4k3, Mat2b, Mbd3, Mcee, Mgat4b, Mgst1, Mif, Miga2, Mpc1, Mpp1, Mrpl15,
Mrpl16, Mrps23, Mrps33, Mrps35, Mrps5, Mrps7, Msrb1, Myh9, Nap1l4, Nat8f3, Naxd, Ncbp1, Ndufa3, Ndufa5, Ndufb11, Ndufs2, Necap1, Nisch, Nit1, Nit2, Nme2, Nr0b2, Nr1h2, Nr1h4, Nrep,
Nubp1, Osgin1, Oxa1l, Oxsr1, Pabir1, Pacc1, Pah, Palm2akap2, Pbld1, Pcbp1, Pfdn5, Pgcka1, Phb2, Pklr, Plac8, Plau, Plbd2, Plcg1, Plpbp, Pold4, Polg2, Prodh2, Prph, Prr14l, Psat1,
Psmb2, Psmb4, Psmb7, Psmc2, Psmd3, Ptcd3, PTHR1, Ptpa, Rab11b, Rab11fip5, Rarres2, Rbp1, Retsat, RGD1564906, Rhoc, Rida, Rin2, Rnasek, Rnf130, Rnps1, Rpl23, Rpl6, Rpp14, Rps10, Rps11,
Rps15, Rps19, Rrp7a, S100a16, S100a4, Sars1, Sdhb, Selenbp1, Sephs2, Serf2, Serping1, Sert1, Sfpq, Slc22a1, Slc25a10, Slc25a36, Slc27a2, Slc3a1, Slc48a1, Slc6a8, Slc7a12, Slc7a9, Smad5, Snrpb, Snx6,
Sod1, Sostdc1, Sptlc1, St3gal5, Stard10, Strip1, Strn4, Sult1c2a, Swi5, Sypl1, Tagln2, Tbca, Tceal8, Tgoln2, Timm13, Tmed7, Tmem147, Tmem14c, Tmem205, Tmem223, Tmem252, Tmt1a, Tnfsf12, Tns1, Trim28,
Tsen34, Tsku, Tspan3, Tst, Txn1, Txndc15, Uap1l1, Ubl3, Ubxn6, Ugp2, Use1, Usp38, Vkorc1, Wbp2, Wdr1, Zfp354a, Zfp36, Zfp36l1, Zfx, Zfyve21
